Organism: Homo sapiens
Source: Harmonizome dataset NIBR DRUG-seq U2OS MoA Box Gene Expression Profiles
Set type: drug perturbation
Association: gene-drug perturbation associations by differential expression of gene following drug perturbation
Measurement: gene expression by RNA-seq

Increased expression (6):
- APRT (adenine phosphoribosyltransferase)
- TUBB (tubulin beta class I)
- RHOG (ras homolog family member G)
- GAPDH (glyceraldehyde-3-phosphate dehydrogenase)
- MORF4L2 (mortality factor 4 like 2)
- OST4 (oligosaccharyltransferase complex subunit 4, non-catalytic)

Decreased expression (3):
- SPTLC1 (serine palmitoyltransferase long chain base subunit 1)
- PITPNB (phosphatidylinositol transfer protein beta)
- FBXW7 (F-box and WD repeat domain containing 7)

Gene set: AB-41-IO16_1uM
Dose=1uM (Novartis)
